Organism: Homo sapiens
Source: Enrichr library LINCS L1000 Chem Pert
Set type: genes differentially expressed after treatment with a drug or compound
Resource: https://clue.io/

Up-regulated or higher (67):
- PIGB (phosphatidylinositol glycan anchor biosynthesis class B)
- UTP25 (UTP25 small subunit processome component)
- PTMA (prothymosin alpha)
- DSG2 (desmoglein 2)
- ZP2 (zona pellucida glycoprotein 2)
- CDHR1 (cadherin related family member 1)
- PLXNA1 (plexin A1)
- SLC5A6 (solute carrier family 5 member 6)
- RAE1 (ribonucleic acid export 1)
- XK (X-linked Kx blood group antigen, Kell and VPS13A binding protein)
- HLF (HLF transcription factor, PAR bZIP family member)
- AKAP13 (A-kinase anchoring protein 13)
- ANG (angiogenin)
- IKBKE (inhibitor of nuclear factor kappa B kinase subunit epsilon)
- CROCC (ciliary rootlet coiled-coil, rootletin)
- CORO1A (coronin 1A)
- ZSCAN12 (zinc finger and SCAN domain containing 12)
- ZNF839 (zinc finger protein 839)
- CLDN7 (claudin 7)
- PLXDC1 (plexin domain containing 1)
- HLA-B (major histocompatibility complex, class I, B)
- CHRNG (cholinergic receptor nicotinic gamma subunit)
- COPZ1 (coat protein complex I subunit zeta 1)
- POLR1HASP (POLR1H antisense, pseudogene)
- PVR (PVR cell adhesion molecule)
- MMP1 (matrix metallopeptidase 1)
- CTRB2 (chymotrypsinogen B2)
- ZSCAN16 (zinc finger and SCAN domain containing 16)
- HEBP1 (heme binding protein 1)
- COL10A1 (collagen type X alpha 1 chain)
- GYPB (glycophorin B (MNS blood group))
- ATF1 (activating transcription factor 1)
- SH3BP5 (SH3 domain binding protein 5)
- HOMER2 (homer scaffold protein 2)
- BAIAP2 (BAR/IMD domain containing adaptor protein 2)
- SRC (SRC proto-oncogene, non-receptor tyrosine kinase)
- MAPKAPK5 (MAPK activated protein kinase 5)
- ZNRF4 (zinc and ring finger 4)
- CCHCR1 (coiled-coil alpha-helical rod protein 1)
- AP1M2 (adaptor related protein complex 1 subunit mu 2)
- F7 (coagulation factor VII)
- SRGN (serglycin)
- ZYX (zyxin)
- ATRAID (all-trans retinoic acid induced differentiation factor)
- CBFA2T2 (CBFA2/RUNX1 partner transcriptional co-repressor 2)
- SYK (spleen associated tyrosine kinase)
- ACAA2 (acetyl-CoA acyltransferase 2)
- ZPBP (zona pellucida binding protein)
- ZNHIT1 (zinc finger HIT-type containing 1)
- ZNF84 (zinc finger protein 84)
- EDNRA (endothelin receptor type A)
- PPARG (peroxisome proliferator activated receptor gamma)
- ZNF93 (zinc finger protein 93)
- ATXN10 (ataxin 10)
- HOXA10 (homeobox A10)
- IL21R (interleukin 21 receptor)
- ZRSR2 (zinc finger CCCH-type, RNA binding motif and serine/arginine rich 2)
- CCDC106 (coiled-coil domain containing 106)
- CACNG5 (calcium voltage-gated channel auxiliary subunit gamma 5)
- CDH3 (cadherin 3)
- OXCT1 (3-oxoacid CoA-transferase 1)
- ZZEF1 (zinc finger ZZ-type and EF-hand domain containing 1)
- SLC38A7 (solute carrier family 38 member 7)
- SPPL2B (signal peptide peptidase like 2B)
- SQLE (squalene epoxidase)
- ATXN2L (ataxin 2 like)
- HLTF (helicase like transcription factor)

Down-regulated or lower (94):
DUSP3, ADGRB1, IDH3G, KLK13, DHX9, ARTN, FMO2, CD33, ACOX1, KHDRBS2, BMP8A, ALDOA, TDRD3, ACTB, ERG, BBIP1, IGHM, PSORS1C2, PPFIBP2, DMTN, ANAPC5, PGGHG, GNG5, ASCL1, SPICE1,
CALU, FERMT2, ANK2, WNT6, FMR1, USP14, GINS2, WASF3, FZD2, GABRA4, FLJ42627, ATP5PF, EMX1, CAPRIN1, COPS7B, CENPN, KHDRBS1, ARIH2, ZNF862, TAPBPL, DHRS12, CLPP, ITGA2, GNAI3, SHTN1,
CLTC, CES1P1, ATP2A3, CLN3, CASKIN2, BRD3OS, AASS, COPS8, ZNF329, TMEM80, SIRT3, APOOL, GFAP, LSR, PPIA, APMAP, MTCL1, PGM1, STK17A, B3GALT1, DDX52, CLEC1B, LAPTM5, ASAH1, KCNMA1,
ITCH, ERGIC3, DECR1, BAHD1, CES3, ZWILCH, BLK, ZNF586, ALDH9A1, RENBP, SNHG20, KIAA0485, GRIN1, ZC3H7B, GLRX, ATF4, ZNF132, GNAT1, MYL9

Gene list: CPC006 A549 24H-BRD-K37865504-10.0
